Set: CREB1 KD MOUSE GSE17478 CREEDSID GENE 2158
Species: Mus musculus
Database: Enrichr library TF Perturbations Followed by Expression
Study: GSE17478
Set type: genes differentially expressed after knockdown, knockout, mutation or overexpression of the named gene
Resource: http://www.ncbi.nlm.nih.gov/geo/

Up-regulated or higher (346):
Panx1 Tfrc Snx10 Tnxb Col16a1 Scn1b Rab31 Map1a Amot Igf1 Col3a1 Nox4 Pla2g4a Crlf1 Efemp1 Medag Ccdc68 Mical1 Sulf1 Pcolce2 Pafah1b3 Col6a1 Golm2 Adcy7 Pdgfc
Lnx1 Ppcs Ccn5 Oaf Myl9 Cilp Col4a3 Col4a4 Creb1 Dcaf10 Tgfb3 Vgll2 Lcn2 Col8a1 Loxl3 Rhoc Kdelr3 Psat1 Olfml1 Bhlhe40 Csnk1g3 Egr3 Camk2n2 Lgals3 Nbl1
Adam19 Msrb1 Cygb Itih5 Il33 Maff S100a11 Synm Rcn3 Ninl Eid1 Prmt2 Bicc1 Ifit2 Apod Septin5 Akip1 Pmepa1 Nppb Cd44 Trim47 Nuak1 Rasl11b Sfrp1 Rasa3
Ube2t C2 Mfap4 Upp1 St6galnac4 Dhps Pde3b Ube2ql1 Dpysl3 Cyb5r3 Eln Itga8 Frzb Ahnak2 Cdr2 Selenom Gas2l3 Sertad4 Pdgfrl Chrnb1 Pik3r3 Col1a2 Polr1e Uchl1 Myl4
Fxyd6 Igfbp4 Igsf8 Slc10a3 Pakap Prkag2 Fgl2 Ccnd1 Pla1a Slc40a1 Cfh Dnm3os Ptgis Slitrk4 Idi1 Aspn Mafk Dact1 Pdk3 Mfap5 Ace Svep1 Pcdhb9 Comp Plvap
Spsb4 Pcolce Klhl6 Vim Qpct Rtn4 S100a6 Fat1 Arhgdig Itgbl1 Cd248 Adamtsl2 Kcnt2 Anxa3 Tril Efhd2 Uty Islr Slc6a15 Nt5c Lilrb4a Casp12 Fbxl16 Fibin Nudt18
Krt18 Ptgs2 Ifih1 Esm1 B3galnt1 Zdhhc2 Col5a1 Thbs3 Synpo Hmgn3 Cpeb1 Shisa3 Mxra8 Tspo Golt1b Ltbp2 Rbp1 Niban2 Gask1b Serpinf1 Cd24a Ltbp4 Cd68 Naglu Ankrd28
Phldb2 Tspan17 Nupr1 Slc22a4 Hspa2 Meox1 Postn Slc38a1 Bmp2 Colec12 Fstl3 Pmp22 Nppa Ctsz Agmo Synpo2l Cspg4 Aplnr Arhgap11a Dpep1 Arl8a Rgs10 P3h3 Asl Ttr
Bend4 Ckap4 Scube2 Cnpy4 Col6a2 Dsel Lrp11 Creb3l2 Penk Ptger4 Crispld2 Ccnd2 Osbpl5 Gnai1 Ptgir Col5a2 Gdf15 Rcan1 Slc41a2 Tubb2b Cks2 Inhbb Sdc4 Naalad2 Eno2
P3h2 Cxcl14 Phlda3 Ptpn9 Trps1 Cp Cfap36 Ino80c Vit Pacsin1 Acta1 Haus8 Egr2 Thbs4 Ccn2 Fxyd5 Thsd7a Enah Kctd17 Dap Cebpa Dse Myo5a Ccdc80 Cytl1
Spp1 Shc4 Dkk3 Ptprn Nab2 Ecm1 Slc7a5 Col15a1 Bcl2 Ift122 Scn7a Ddx3y Cyb561 Npdc1 Prelp Fstl1 F2r Comtd1 Bgn Arhgef37 Rrp12 Plekha6 Nmrk2 Timp1 Tgfbi
Tgfb2 Lman1l Serpine2 Etv5 Fam216a Nipsnap3b Mmp2 Myh7 Lhfpl6 Foxc2 Arrb1 Uba5 Itga9 Tmem176a Sfrp2 Itgb8 Irx5 Rab4b Crlf2 Efhd1 Ubtd2 C4b Fgf18 Loxl1 S100a4
Cnksr1 Prg4 Tmem14c Tnfrsf1a Ifit1 Tmem62 Nucb2 Hacd4 Bok Fgf6 Rab27b P2ry6 Pdlim2 Srpx2 Matn2 Cd99 Vwa1 Tmem237 Arl4c Col1a1 Rhou Kdm5d Olfml3 Tchh Pdlim5
Cd34 Cela1 Tmem45a Pdpn Il5 Tgfb1i1 Procr Pamr1 Vat1 Psmb10 Vgll3 Ugt1a10 Igfbp6 Rras2 Phlda1 Apcdd1 Ptgr1 Tnfrsf12a Syn2 Aldh1a1 Kcnj14

Down-regulated or lower (184):
Abcc8, Abcc9, Acaa2, Acot1, ADH1A, Adhfe1, Agtr1a, Aldh5a1, Amd1, Amy1, Ano10, Apbb1, Apold1, Aqp4, Arhgap20, As3mt, Asb11, Asb14, Asb15, Baiap2l1, Bcam, Bckdhb, Bcl2l11, Bex1, Ccdc141,
Ccl11, Ccn1, Cenpf, Cep128, Cfd, Cish, Corin, Cpeb3, Crhr2, Ctnnal1, Cxcl1, Cyp1a1, Dbt, Dcaf12l1, Decr1, Dgat2, Dhrs7c, Dnajc28, Drc8, Dsg2, Dusp1, Dusp18, Ech1, Eci1, Efnb3,
Egflam, Ehhadh, Emilin2, Hlf, Epha4, Ephb1, Fah, Fbxo31, Fitm2, Fndc5, Fos, Frmd5, Fxn, G0s2, Gbp6, Gcdh, Gdpd3, Gpat3, Gpr22, Gpt2, Gstk1, Gys1, H19, Herpud1, Hhatl,
Hjv, Hnmt, Hopx, Ift81, Il15, Iqcg, Irs1, Irx2, Kcnd2, Kcnh2, Kcnj3, Kcnq1, Kcnv2, Klf15, Klhdc1, Kyat3, Lgals4, Lingo3, Lrrc4b, Lrtm1, Magix, Maob, Mccc2, Mcee, Me3,
Mif4gd, Mlycd, Mmp3, Mpped2, Msrb2, Mylip, Mylk4, Myocd, Nadk2, Nampt, Npc1, Nr1d2, Ogdh, Pah, Pcp4l1, Pfkfb1, Phkg1, Pik3r1, Pim3, Pkdrej, Pla2g12a, Pla2g5, Plbd1, Plekhf1, Plekhh1,
Plin4, Plxnb1, Ppara, Ppargc1a, Ppil1, Ppip5k2, Ppm1k, Ppp1r3d, Prepl, Prodh, Ptprj, Pxmp2, Rbm38, Retsat, Rgs2, Rhd, Rhobtb3, Zfp36, Rpl3l, Rtn2, Rxrg, Ryr2, S100a9, Sbk1, Scgb1a1,
Scgb3a1, Scn4b, Selenbp1, Slc10a6, Slc16a7, Slc22a3, Slc36a2, Slc41a3, Smco1, Spata33, Stard10, Stbd1, Suclg2, Sult1a1, Syde2, Tars3, Tbc1d10c, Tbc1d4, Tcaim, Tcea3, Tcf23, Tcp11l2, Timp4, Tmem47, Tmod4,
Tmtc1, Trabd2b, Trmt5, Ulk1, Unc45b, Xist, Yipf7, Zbtb16, Zfyve21
